# Naproxen_HS-578T

Organism: Homo sapiens
Source: Harmonizome dataset Tahoe Therapeutics Tahoe 100M Perturbation Atlas
Set type: drug perturbation
Association: gene-drug perturbation associations by differential expression of gene following drug perturbation
Measurement: gene expression by RNA-seq

Naproxen perturbation in HS-578T cell line (Tahoe Therapeutics)

Increased expression (100):
- HSP90AB1 (heat shock protein 90 alpha family class B member 1)
- ENO1 (enolase 1)
- VIM (vimentin)
- MYH9 (myosin heavy chain 9)
- EEF2 (eukaryotic translation elongation factor 2)
- UBC (ubiquitin C)
- COL1A1 (collagen type I alpha 1 chain)
- COL6A3 (collagen type VI alpha 3 chain)
- ATP13A3 (ATPase 13A3)
- SERPINE1 (serpin family E member 1)
- CALR (calreticulin)
- AHNAK (AHNAK nucleoprotein)
- PABPC1 (poly(A) binding protein cytoplasmic 1)
- TIMP3 (TIMP metallopeptidase inhibitor 3)
- ASPH (aspartate beta-hydroxylase)
- CD44 (CD44 molecule (IN blood group))
- TMSB10 (thymosin beta 10)
- FTH1 (ferritin heavy chain 1)
- CXCL8 (C-X-C motif chemokine ligand 8)
- CADM1 (cell adhesion molecule 1)
- COL4A1 (collagen type IV alpha 1 chain)
- GOLGA4 (golgin A4)
- AXL (AXL receptor tyrosine kinase)
- NAV2 (neuron navigator 2)
- COL7A1 (collagen type VII alpha 1 chain)
- VMP1 (vacuole membrane protein 1)
- KCNMA1 (potassium calcium-activated channel subfamily M alpha 1)
- NPM1 (nucleophosmin 1)
- FNDC3B (fibronectin type III domain containing 3B)
- CALU (calumenin)
- PPP1R15A (protein phosphatase 1 regulatory subunit 15A)
- PCBP2 (poly(rC) binding protein 2)
- IL6 (interleukin 6)
- TNIP1 (TNFAIP3 interacting protein 1)
- AP2M1 (adaptor related protein complex 2 subunit mu 1)
- FLNA (filamin A)
- PRRC2C (proline rich coiled-coil 2C)
- DOCK5 (dedicator of cytokinesis 5)
- RPS27A (ribosomal protein S27a)
- TLN1 (talin 1)
- DPYSL3 (dihydropyrimidinase like 3)
- SMAD3 (SMAD family member 3)
- INHBA (inhibin subunit beta A)
- CTNNA1 (catenin alpha 1)
- NAV1 (neuron navigator 1)
- UBA6 (ubiquitin like modifier activating enzyme 6)
- PTMA (prothymosin alpha)
- SPTBN1 (spectrin beta, non-erythrocytic 1)
- KLF7 (KLF transcription factor 7)
- TOP2A (DNA topoisomerase II alpha)
- HNRNPA1 (heterogeneous nuclear ribonucleoprotein A1)
- JUN (Jun proto-oncogene, AP-1 transcription factor subunit)
- RERE (arginine-glutamic acid dipeptide repeats)
- MACF1 (microtubule actin crosslinking factor 1)
- SPOCK1 (SPARC (osteonectin), cwcv and kazal like domains proteoglycan 1)
- PDIA4 (protein disulfide isomerase family A member 4)
- DCBLD2 (discoidin, CUB and LCCL domain containing 2)
- HUWE1 (HECT, UBA and WWE domain containing E3 ubiquitin protein ligase 1)
- SRSF11 (serine and arginine rich splicing factor 11)
- SRRM2 (serine/arginine repetitive matrix 2)
- PHLDA1 (pleckstrin homology like domain family A member 1)
- SMYD3 (SET and MYND domain containing 3)
- NFE2L1 (NFE2 like bZIP transcription factor 1)
- CLIC4 (CLIC family member 4)
- DYNC1H1 (dynein cytoplasmic 1 heavy chain 1)
- HSP90AA1 (heat shock protein 90 alpha family class A member 1)
- EEF1G (eukaryotic translation elongation factor 1 gamma)
- SBF2 (SET binding factor 2)
- STAT1 (signal transducer and activator of transcription 1)
- EIF4A1 (eukaryotic translation initiation factor 4A1)
- FAT1 (FAT atypical cadherin 1)
- ELL2 (elongation factor for RNA polymerase II 2)
- SREK1 (splicing regulatory glutamic acid and lysine rich protein 1)
- FLNB (filamin B)
- PPFIBP1 (PPFIB scaffold protein 1)
- HMGA2 (high mobility group AT-hook 2)
- PKM (pyruvate kinase M1/2)
- EEF1A1 (eukaryotic translation elongation factor 1 alpha 1)
- CDH13 (cadherin 13)
- SUPT5H (SPT5 homolog, DSIF elongation factor subunit)
- MYL6 (myosin light chain 6)
- PAPPA (pappalysin 1)
- ADAM17 (ADAM metallopeptidase domain 17)
- MAP4K4 (mitogen-activated protein kinase kinase kinase kinase 4)
- BBX (BBX high mobility group box domain containing)
- CCNL1 (cyclin L1)
- PARP14 (poly(ADP-ribose) polymerase family member 14)
- NCOR2 (nuclear receptor corepressor 2)
- HSPA9 (heat shock protein family A (Hsp70) member 9)
- IQGAP1 (IQ motif containing GTPase activating protein 1)
- ANKRD11 (ankyrin repeat domain 11)
- COL5A1 (collagen type V alpha 1 chain)
- LPP (LIM domain containing preferred translocation partner in lipoma)
- TRIO (trio Rho guanine nucleotide exchange factor)
- IL6ST (interleukin 6 cytokine family signal transducer)
- CTNNB1 (catenin beta 1)
- CAMTA1 (calmodulin binding transcription activator 1)
- AKAP12 (A-kinase anchoring protein 12)
- ZFAND3 (zinc finger AN1-type containing 3)
- LAMC1 (laminin subunit gamma 1)

Decreased expression (100):
IGFBP3, NDRG1, HSPA5, PLOD2, MT2A, IER3, FN1, GAPDH, RPL35A, SPARC, SLC39A14, COL1A2, POSTN, TGFBI, F3, MT1X, NKAIN3, LMAN1, YWHAZ, FTL, S100A9, RLF, HSP90B1, CAVIN1, ERO1A,
P4HA2, RPLP1, PXDN, TPT1, BSG, RPS20, ACTG1, TIMP1, RPS24, RPL38, LIMS1, GNB1, PJA2, ARF4, RPL28, S100A10, RPLP0, RPL19, FBN1, RAB1A, VDAC1, ITGB1, WSB1, NDFIP1, LGALS1,
RPL30, HLA-B, COPB2, PHLDB2, SPAG9, ADM, CTSB, RPL11, GLIS3, CKAP4, PDE10A, ITGA2, COL6A1, RPL8, CCND1, PFKFB4, SLC5A3, DDX17, NR3C1, PTP4A2, NEK10, BPNT2, CLMP, RTN3, GFPT1,
RAD21, RPS8, TPM4, GOLT1B, SGIP1, HOOK2, CXCL3, RPL32, RPL6, ASTN2, RPS11, TXNL1, RAB2A, KDM7A, IMMT, GFPT2, RNF220, PARK7, RPS19, RSAD2, CHCHD2, FAM162A, UST, RPL36, ZBTB38
